Gene list: Amlodipine-0.2 mg/kg in Corn Oil-Rat-Liver-3d
Species: Rattus norvegicus
Database: Enrichr library DrugMatrix
Set type: genes differentially expressed in rat or human cells and tissues after a compound
Resource: https://ntp.niehs.nih.gov/drugmatrix/

Up-regulated or higher (303):
Slc19a2, Cpq, Farsb, Timm23, Vps29, Aadat, Lrp11, Orm1, Spp2, Timm21, G0s2, Rdh10, Slc66a2, Csad, LOC302085, Ces1e, Gchfr, Stbd1, Decr1, Bckdhb, Mrps16, Auh, Pck1, Tuba1b, P4hb,
Rps10, Tsc22d1, Gclm, Ywhah, Ppa1, Nnt, Ephx1, Hsd3b7, Mgst1, Pcca, Ctsc, Tor1a, Tmub1, Tfrc, Ldha, Slc25a20, Hp, Bsg, Cfi, Pnp, Dcxr, HSD3B, Cycs, Zfp36l1, Ddc,
Serpina3m, Adra2b, Cmpk1, Atp5f1a, Cib2, Isca2, Tat, Nipsnap3a, Crem, Uox, Sult1e1, Hadh, Xpo1, Sult1a1, Tst, Fabp1, Rpl35a, Dhtkd1, Insig2, Cyp3a18, Ldhd, Tmem176a, Tmem14c, Mpc1, Crym,
Acsl3, Fabp7, Slc37a4, Scp2, Psma2, Cltc, Upb1, Acta2, Gc, Pnrc1, Sec22b, Kynu, Acp3, Notch2, Timm13, Kdelr2, Tmem97, C13h1orf115, Txnip, Rps20, Gstm1, Tmem150a, Ttn, Trir, Cyb5a,
Dnaja2, Acp2, Emc3, Ndufa10l1, Chmp5, Selenop, Prph, Serp1, Slc16a1, Fkbp11, Fahd2a, Mpst, Ugdh, G6pc1, Mdh2, Pold4, Lamtor2, Tspan31, Pdia3, Chpt1, Sdf2l1, Fmo1, Abcb11, Rdh16, Got2,
Akr1d1, Prdx4, Cbs, Hibadh, Akr7a3, Cyp2c22, Mrpl41, Fh, Mrpl17, Sigmar1, Atp5mc1, Pemt, Psma1, Cxcl9, Ldhal1, Vrk3, Akr1a1, Pmvk, Glyatl2, Ndfip1, Tm4sf4, Tram1, Tmem256, Slc2a2, Grpel1,
Gsta2, Gk, Smim14, Depp1, Nipsnap1, Icam1, Psmc1, Rpl6, Manf, Asic3, Pdia4, Selenof, Sod2, Tbca, C4bpa, Cyp4f6, Dio1, Acaa2, Ssr2, Plg, Acat1, Adhfe1, Khk, Aldh3a2, Lypla1,
Mbl1, Nit2, Erp29, Psmb2, Fgb, Cyp2c11, Hypk, Proc, Sec11c, Isyna1, C17h6orf62-ps1, Enpp2, Mcee, Smpdl3a, Cox7b, Mrpl53, Pyroxd2, Cpt1a, Ndufs2, Adss2, Ccl22, Tacr1, Prdx1, Nme2, Bcas2,
Azgp1, Acadm, Nfe2l2, Hprt1, Maob, Suclg1, Mif, Ugt2b15, Rps11, Tmed2, Ubqln1, Cyp1a2, Adi1, Map2k5, Hikeshi, Sec11a, Gamt, Stac3, Tmt1a, Akap4, Bkgd, Hhex, Rps7-ps20, Otc, Tsku,
Cldn3, Ran, Cd14, Adora1, Lcat, Slc10a1, Tspan12, Ddx1, Creld2, Acadvl, Gclc, Psmb7, Slc22a1, Cyp3a23-3a1, Rbis, Srsf5, Gdi2, Gstt3, Mal2, Nr1h3, Tmem205, Hoga1, Ndufa5, Pfkfb1, Aadac,
Ugp2, Cdh17, Mrpl15, Cth, Tmbim6, Ciao2a, Gnmt, Slc25a3, Pgrmc1, Ssr3, Hao2, Vmp1, Cmbl, Itih3, Gprc5c, Copb2, Ces1c, Atp5f1c, Cd302, Lamtor4, Ppm1a, Ccs, Baat, Serpina3n, Yipf1,
Prodh1, Bcap31, Clpx, Hsd17b12, Htra1, Rpsa, Ndufb5, Rpl39, Ninj1, Rida, Cyp2a2, Csrp1, Vtn, Apoa1, Prkd3, Cela1, Nrep, Shmt2, Cr1l, Hsd17b10, Slc27a2, Pah, Gch1, Rpl23, Nedd8,
Uqcrc2, Cops9, A2m

Down-regulated or lower (297):
Abcc2, Abhd2, Abi1, Acaa1b, Acly, Acox2, Acsl1, Acsl4, Acss2, Adh1c, Adipor2, Adora3, Ahcy, Akap17a, Akr1c14, Alb, Alcam, Ang, Apcs, Apoa2, Apoa5, Apoc1, Apoe, Arhgef3, Arhgef7,
Aspg, Atf3, Atg101, Atp2b1, Atp5mc2, Atp5mc3, Atp5pb, Avpr1a, Bag3, Banf1, Bri3, Btg2, C1qb, C1qc, C2, C4bpb, C9, Ca3, Calm2, Canx, Capn15, Cavin3, Ccdc80, Ccl6, Cd36,
Cd63, Cd74, Cdc50a, Cdip1, CES5, Chst10, Cideb, Cisd1, Clp1, Clu, Cnot8, Col4a1, Comt, Cops4, Copz1, Cp, Cpa1, Cpb2, Cpne3, Crat, Crb3, Ctsl, Cul3, Cxcl1, Cxcl12,
Cxxc5, Cyp2c6, Cyp2e1, Cyp51, Cyp7a1, Dapk1, Ddhd1, Ddx24, Ddx6, Dgat2, Dpp4, Dpys, Ebp, Eci3, Eef1b2, Eef2, Egfr, Ehhadh, Ei24, Enpep, F10, F5, Faap24, Fads1, Fads2,
Fbp1, Fbxo7, Fcgrt, Fetub, Fmo5, Fos, Ftcd, Fth1, Galnt2, Gbe1, Gda, Gdf15, Gjb1, Glod5, Glul, Gne, Gnpnat1, Gsta3, Gusb, Haao, Hal, Hmga2, Hmgcs1, Hnrnpm, Hpn,
Hrg, Hsd17b2, Hsd17b6, Hspa8, Hspe1, Ibsp, Icam2, Ier2, Igfbp2, Il33, Inhbe, Irf2bpl, Jade1, Jpt2, Klf6, Klf9, Klkb1, Kmo, Lhpp, Lman1, Lmbrd1, LOC120101643, Lrp6, Macrod1, Mag,
Med1, Mgat3, Mmp2, Mpnd, Mrpl18, Mrpl30, Mrps12, Mrps35, Mrps5, Msl2, Msmo1, Mst1, Mtarc1, Mtarc2, Mtdh, Napa, Ndufa3, Ndufb10, Ndufs7, Nf1, Nfib, Nlgn2, Nme3, Npc2, Nptxr,
Nr0b2, Nr1h4, Nsdhl, Nsmaf, Ntmt1, Nudt4, Nupr1, Onecut1, Osgin1, Pabir1, Papss2, Pcsk7, Pecr, Pgam1, Pgap2, Pgap6, Pgrmc2, Phb2, Pigr, Pitpnb, Pklr, Plaat3, Plbd2, Plin3, Plk2,
Plpp3, Polg2, Pon1, Popdc2, Ppp3ca, Prlr, Prodh2, Psma4, Psmb10, Psmd2, Psme1, Psmg1, Pts, Pxmp2, Rarres2, Rbbp7, Rbm48, Rbp1, Retsat, RGD1561181, RGD1564906, RGD1565157, Rnase4, Rnaset2, Rnf103,
Rnf130, Rpl10a, Rpl12, Rpl29, Rpl32, Rps15, Rps17, Rps19, Rps3a, Rps6, Rrbp1, S100a16, Sars1, Sat2, Sc5d, Secisbp2l, Serpina10, Serpina11, Serpina3c, Serpind1, Serping1, Sert1, Sft2d2, Sgta, Slc22a18,
Slc25a25, Slc25a30, Slc25a45, Slc40a1, Slco2b1, Smad5, Smpd1, Snrnp25, Snx5, Sod1, Son, Sparc, Sptbn1, Srd5a1, Srrm2, Stard10, Stat3, Stt3b, Sult2a1, Dst, Sypl1, Tcp1, Thnsl2, Tln2, Tmed7,
Tmed9, Tmem11, Tnfrsf9, Tpcn1, Txn1, Tyrobp, Unc5a, Unc93b1, Urah, Urod, Use1, Vegfa, Vkorc1, Vps51, Wbp1l, Wbp2, Xylb, Zbtb7a, Zeb1, Zfand6, Zfhx4, Zfp513
